K562_Obatoclax Mesylate_10nM_24h
Homo sapiens, Harmonizome dataset Sci-Plex Drug Perturbation Signatures

Obatoclax Mesylate 10nM perturbation in K562 cell line at 24h timepoint (Sci-Plex)

Set type: drug perturbation
Association: gene-drug perturbation associations by differential expression of gene following drug perturbation
Measurement: gene expression by RNA-seq

Increased expression (500):
MARCHF3, LOC112694756, SLC2A3, ESYT2, LDLR, SLC25A37, ENO1, ANK3, OGA, PPP1R9B, P4HA1, PPP2R5C, KDM6A, FTL, SQLE, HBG1, HMGA1, UBE2D2, ZMYND8, YARS1, NIBAN1, RTN4, SETD5, RHAG, ASXL1,
MUSK, PDLIM5, HBG2, RPS8, EPB41, SCD, FBXO11, TOP1, ADAM17, HIP1, KRT8, XRN1, ST6GAL1, SACK1A, SLC6A8, GFPT1, SLC7A11, RIOK3, HMGCS1, PKM, PRKCB, STK40, MICU1, CEP350, FBXO42,
MSMO1, BHLHE40, ARID3A, RPL5, LIMS1, CCT5, NKTR, RSF1, FAM13A, RCOR1, USP9X, TLN1, VCL, CMBL, RPS6KA3, HSP90AA1, MCAM, SRGN, UBE3C, YME1L1, EZR, OAZ1, HNRNPU, PDIA6, AFF4,
LRIF1, KIF2A, KPNA6, SEC31A, HBE1, H2BC15, HSP90AB1, KPNB1, RPS6, ASXL2, OSBPL8, INSIG1, NDUFS1, CDCP1, RPLP0, CLIC4, RBM26, ZNF431, MAN1A1, MON2, STXBP5, ZCCHC7, SERINC1, KMT2E, COPE,
RPL15, PDSS2, PICALM, ADAM10, LRRC8B, STX8, PDIA3, RBBP6, C6orf89, CMIP, LRCH3, TANK, PPP6C, MBNL2, EMSY, TGOLN2, SF3A2, H1-10, USP48, RSRP1, SLC38A2, TBC1D5, MCM4, MINDY2, NSMCE2,
CPEB4, KHSRP, MBNL1, ANKIB1, MED15, ATP2A2, SPAG9, MAP4K5, CHCHD2, HMBOX1, PLCL1, CAVIN1, CD63, ZNF800, AKAP11, VEPH1, GAB2, SUPT6H, PGK1, MYO18B, DLGAP4, TNFRSF1B, LRRC41, RPLP1, NPC1,
TBL1XR1, PTGES2, OTUD5, DYNC1H1, VWDE, SLC5A3, YWHAE, PARD3B, ELOF1, RPS2, SEC24A, TNFAIP8, ZNF106, COPB1, PABPC1, PLAGL1, NFX1, VPS26A, KREMEN1, SESN2, SELENOI, RPS12, ATP5F1B, DCAF7, FLNA,
ARIH1, PRKRIP1, IARS1, ENPP3, CCNY, RAB2A, BCL6, ARHGAP12, POFUT4, GKAP1, OXNAD1, ADARB1, SLC35F2, QKI, POM121, DYNC1LI2, ODR4, TALDO1, MAN1A2, PCYT1A, SEC24D, RB1CC1, RICTOR, CARS2, CASS4,
GDNF, COPA, DCBLD2, ASCC1, DSCAM, CEBPZ, LTBP1, NUP214, KMT2A, ZFR, CLYBL, BRD4, BACH2, KIF5B, ATG7, WDR26, EIF4G1, NUP205, CTTN, RAB5A, ACTR3, PSMA5, CBX5, CRKL, DOCK11,
RHCE, RNF145, MBOAT2, MARCHF6, CAAP1, C22orf39, INTS6, RAD23B, CANX, RAB8B, BMP2K, PPIB, ITGB1, PLEKHA2, XRCC6, MEF2A, WARS1, KIAA1958, SUPT16H, TTC33, CCDC91, BMPR2, HIPK2, HNRNPA1, RPL37,
COX6A1, FGF13, NSUN6, CKAP2L, TEX15, PHLPP1, PMS2, RNF19A, PRDX5, ANKRD26, CUTA, CLTC, RPL32, NQO2, GPATCH2L, IPPK, DYM, HLCS, AGO4, RPTOR, KIAA0586, LRP12, RBM25, SLMAP, NAP1L1,
SLBP, KAT2B, RPL8, YWHAG, SMIM44, SLC6A4, PGPEP1, ATAD2, CCDC57, MLXIP, CTNNAL1, RSL1D1, NEK1, BUD31, ACTN1, GTPBP2, TM9SF4, BTN3A3, UQCRC2, SARS2, KDM3A, CPED1, ZNF518A, SLC16A1, CAMSAP2,
TBC1D15, MOB1B, LPIN1, HLA-E, ELOVL6, EPAS1, RPRD1B, FAT1, CCSER2, TAGLN2, DCHS2, RPS14, TMBIM6, NAA11, TAFA2, ADGRV1, CPT1A, VPS53, CDK13, SLC25A16, LMTK2, LAS1L, TRIM38, CALU, FOXJ3,
B3GALNT2, LARS1, PPFIA1, PFN1, AARS1, SRP54, NBAS, RNF10, CSNK1D, NEMF, VPS13B, RPS16, PAN3, WASL, NPEPPS, DENND4C, EGR1, FYB1, PUM2, SMARCC2, CYFIP1, PHF21A, MCF2L2, GOSR1, SLA2,
DENND5A, TCAIM, SUPV3L1, TPT1, PGRMC1, SECISBP2L, COPG2, PLIN3, INTS2, MPP2, MAPK1, CHD7, PCM1, KAT6B, HCLS1, CLTCL1, RNASE3, MAPKAP1, MED13L, MOSMO, CAPZA1, RPL27A, FDPS, NDUFA5, ACTG1,
SMIM12, UBAP1, ICE2, PPHLN1, MYLIP, CFAP97, PEX26, CALB1, SHQ1, PIK3CB, UBR5, MANBA, MLLT10, PHACTR2, ZNF385A, KDM5C, SFI1, USP53, LDHA, PHF19, KIFBP, STIM2, NLK, BRWD1, COP1,
RBMX, RPL13A, OPA3, PAFAH1B1, VRK3, SUGT1, ACO2, RNF215, CALR, SMURF2, GLYR1, ZMIZ1, EGFL7, MYL12A, HADHA, UTP20, IL1R1, CHD1L, USP45, MED12, LNPEP, HBA1, STRN3, PRKAR1B, PPP3CB,
BIRC6, MAP3K2, ZNF160, OXA1L, CTSC, AFG1L, TMEM41B, PFKFB4, RPL37A, PTP4A2, MAP4K3, SOCS4, STK24, RNFT2, AP4E1, CNST, REEP3, TOP6BL, ELK4, PRR12, ARPP19, TLE3, ZNF282, FAM135A, EIF3H,
GOLPH3, FUBP3, CAMTA1, PHTF1, ESCO1, DHX9, ECE1, CAMKMT, SASS6, CRTAC1, NAMPT, SKAP2, CS, ELP2, PPT1, ITSN1, PTH2R, NT5DC3, CEPT1, ZSWIM6, PPA1, PDPR, TAF1, AAMDC, KLHL3,
HSPA9, MORC3, C2CD2, GPATCH2, ZNF26, YTHDF3, CDC42, TAX1BP1, TMEM248, SPATS2, BLTP2, DDX50, TBC1D23, TXNL4A, CALN1, PRPF4, RAB31, TMED9, RABL6, NANS, SMYD4, BRCA1, DYNC2I1, SCFD1, NAP1L4

Decreased expression (500):
RABGAP1L, PRKCA, SETD2, FAF1, MACF1, MSI2, CENPP, SMYD3, WWOX, ACACA, IMMP2L, NR6A1, TNIK, BRAF, NUP153, ZNF609, GPBP1, TAOK3, AGAP1, SRRM2, ZEB2, BCR, IPO7, ANP32B, LRBA,
ABL1, PKP4, RPS6KC1, CHST11, ZDHHC14, CDK6, EYA3, CTBP2, RBL1, EPS15, MAML2, RORA, PRKCSH, FNBP4, DIAPH3, RELN, MYO3B, PBRM1, LMBR1, LIN28B, RAD51B, UBR4, NFIA, SRPK2, EIF4G3,
CNKSR3, USP32, SOS1, CLASP2, ACTN4, RSRC1, PSMD14, HS3ST3A1, MICAL3, CENPF, USP49, KNL1, PRKDC, JARID2, HNRNPC, ARL15, CUX1, UBE2R2, TRAP1, SSBP3, ADGRB3, ECPAS, NUP210, ITFG1, DST,
RFX2, RBBP4, VRK1, SMURF1, WWC2, DLGAP3, BAZ1A, SRPK1, CREB3L2, MYB, ACBD6, SCAF8, NRDC, BPTF, HERC2, TNPO3, POLR1A, TGFBR3, GPHN, SFPQ, FTO, NSD1, UQCRH, RPSA, RC3H1,
ASPM, HECTD1, SEMA3A, ARID1A, PIGU, CDC14A, SLC39A11, ATP6V0E1, SLC38A1, ARRB1, GRB2, ST8SIA6, STIL, AHCYL2, FANCD2, CRPPA, NARS2, CBFA2T2, HACD3, UCK2, GOLGA2, MAP1B, DGCR2, PWWP2A, FOXK2,
NPAT, EIF2AK1, CDC42BPA, RNF130, NFATC2IP, CBFA2T3, DIDO1, ELF2, DIP2A, TNKS, PPM1H, CD2AP, PHF20, BICD1, MSH2, MACC1, PHC3, ABCC5, SLC25A2, RNGTT, TAF15, PPP6R2, CD58, AOPEP, STON2,
DDX46, RSBN1L, PROS1, GFOD1, CDKAL1, CNOT1, MDN1, PPP2R5E, ATAD2B, FOXP1, MYO1D, PTK2, SCAI, COMT, RYBP, GALNT2, PHGDH, HM13, SEPTIN9, ATP5MC2, ELOVL5, TFCP2, GNGT1, VTI1A, RPS15,
PSMD1, STIP1, RPL7A, KTN1, TPX2, CCM2, TUT4, ZC3HAV1, DCAF6, GSTP1, HIC2, YES1, CCND3, RPS17, ASPH, AIG1, DLG5, COG5, MRPS27, TASOR, MTHFD1L, MTCL2, AGPAT3, ARHGAP15, CELF2,
VEZT, GALNT5, DLG1, C21orf58, RCL1, KIF18A, NFATC2, MTFR1, POM121C, ST3GAL3, RAB7A, DSTYK, INTS9, PSMA1, TRIT1, MAST2, AFG3L2, ATF7IP2, ADAMTSL4, SDCCAG8, WDR33, CEP152, RACK1, LMNB1, MTMR3,
ARFIP1, PCDH9, KSR1, SCMH1, NUP155, TSEN2, HDAC4, CFDP1, CHD3, ESF1, MRTFB, USP24, ZNF146, PACS1, NFAT5, SENP5, RAB10, UBP1, LCLAT1, PIP5K1B, AFG2A, SHPRH, TTC7B, VPS45, EXT1,
MYO19, ELAPOR2, KCNQ5, PPP2R5A, RPRD2, KNTC1, SCFD2, NUMB, NNT, SIK3, ISG20L2, EVI5, WAPL, XRCC2, SUMF2, DDX39B, RBM15, KIF13A, KIF11, UTP4, RBM41, VAC14, CDC27, RHOBTB3, PALS1,
NSMAF, USP15, FNBP1, MAVS, CBR4, ADCY7, H2AZ2, EDARADD, NOL9, VPS13D, GDA, ALDH1A2, SIPA1L3, PRKAR2B, NASP, STT3B, MTRFR, ICAM1, KIF4A, RIPOR3, TSC22D2, DENND4A, RPL4, CFH, OSBPL9,
TMEM63A, SMG1, ANLN, FANCI, KIF20B, MTOR, H2BC8, MAGI3, DENND1B, DHX8, TYW1, KHDRBS1, ARHGEF12, XPO1, ZNF804A, IPO11, YLPM1, FUBP1, RCSD1, TMEM135, EXOC4, NUFIP2, PLOD1, ERC1, GMDS,
POGZ, HEPH, SMARCA2, NAV1, AP1S2, PMEPA1, RPAP2, RHOT1, SNX3, PDZD8, MAP7D3, AGPAT5, CPSF2, PLCB1, PCDHB11, TTC3, F8, POU2F1, ZBTB44, MOB3B, SCAND3, SNX29, KAZN, PTK2B, MAP2K5,
ZNF566, PHB1, MAP4K4, SPC25, SMG7, AP3M1, APLP2, CKAP5, CREBBP, LYN, IGSF1, TMEM230, PPP1R2, ARHGAP11A, CR1L, RUFY2, TMEM50B, RYR1, MCM9, CPSF1, TUBB6, ERI3, CDK5RAP2, WRN, LUZP1,
PSME4, ATXN2, UTP14A, FLVCR1, CLIC1, ACTR2, CLSPN, TNRC18, SOX6, GEMIN5, TTLL10, PUM1, BMAL2, PKIB, NUDC, FBXO17, PARN, NEBL, RASA2, IFNGR2, MYO1E, DBT, SEC14L1, ZBTB35, AGAP3,
KYNU, EZH1, MDM4, GTF2F2, SPRED1, TBC1D4, TNRC6A, CHCHD3, TMEM131L, LTAP1, EIF4B, DIAPH1, SND1, SUCO, ODF2, DOCK7, PDS5A, CCNI, TCF7L2, RPL29, FANCM, UBN2, ELL2, CTNNA1, ERBIN,
WDR59, ZNF207, DAPK1, CRADD, ENOSF1, GALK2, RPL23, SBF2, NOP56, QSER1, KRR1, MTCH2, CWC27, MMS19, TYW1B, GLUL, MYADM, ANKRD28, RDH11, POT1, RBPJ, SLC38A9, LLGL2, SLC20A2, THOC5,
AAGAB, CEP170, SERPINB6, COPS3, TEX2, PNKP, SUZ12, DHX30, SMYD2, SLC25A1, RIPK1, TMEM165, PFKFB3, PPA2, HDGF, TWSG1, UVRAG, RUBCN, SUGP2, MAN2A1, TIAM2, CNTNAP2, KDM4A, LRRFIP2, HNRNPR,
GTPBP10, PITPNA, EPN1, MCCC2, PPM1E, PPP1R16B, CLEC16A, PKN2, DHCR24, PTBP3, MZT2A, DNAAF9, AHCY, PIP5K1C, ANKRD11, ASCC3, NMU, BUB1, CRLS1, SPTA1, SUN1, JAK1, DCAF12, JAK2, TDRD3
